# CRCGN009_HEPG2_24H:G16

Organism: Homo sapiens
Source: Harmonizome dataset Carcinogenome Chemical Perturbation Carcinogenicity Signatures
Set type: small molecule perturbation
Association: gene-small molecule perturbation associations by differential expression of gene following small molecule perturbation
Measurement: gene expression by L1000 assay

withaferin-a 2.5 um perturbation at 24 h in HEPG2 (Carcinogenome)

Increased expression (331):
ABHD4, MCOLN1, KLHL21, LCN2, TIMP2, CTSL, TXNRD1, HSPA1A, HMOX1, CBR1, P4HA2, CNPY3, SQSTM1, FOSL1, MVP, H2BC12, MAPKAPK2, FOXO4, ALAS1, DNAJB2, KDM3A, BAG3, ADI1, NPC1, TXNL4B,
DNM1L, AMDHD2, TMEM50A, LRP10, RBKS, TEX10, TATDN2, DHX29, CTNNAL1, CDPF1, DNTTIP2, RPS6KA1, TERF2IP, GTF2E2, CLPX, UGDH, ZNF589, TBPL1, KEAP1, YTHDF1, RNMT, RNASE7, VAT1, GOLT1B, IGHMBP2,
PRKCD, RAB11FIP1, ANO10, EAPP, DUSP3, RIOK3, BLCAP, CAB39, CARMIL1, CDC25B, ABCB6, ECD, ARID4B, NR3C1, ANO1, OSER1, PSMD14, YPEL5, INPP4B, PSMD2, RALB, NOTCH1, GNAI1, TWF2, MNAT1,
INPP1, ADRM1, COQ10B, MAP1LC3B, CGRRF1, RMC1, GNPDA1, NCOA3, GNA11, PLEKHO2, ELF4, MALT1, STXBP1, IGF1R, FASTKD5, PSMD9, IKBKE, RAB5IF, GCLM, TMEM127, PTK2, MOSPD1, EMC3, RAB21, ATP6V0C,
LOC124907782, CYCS, GRN, GHITM, PGRMC1, AP1G1, ARL8B, SLC3A2, TPD52L2, SMAD3, ZFAND3, BTG3, RNF113A, PELO, LOC128125814, ABCF3, RND3, ANKRD12, ATG14, OSGIN1, ISCA1, DPM1, SLC4A1, EEIG1, KCTD9,
SLC38A6, TRAK2, NAA60, TUFT1, SH3GL1, TMEM59, SUPT6H, MICB, RAB9A, CEBPD, GPER1, CLTC, SP140, FLNC, ABI1, BTG1, CIRSR, MXI1, TBCC, GPC1, YAF2, PTPN1, ATP1B1, RNF114, TP53BP2,
LGMN, NUDT9, ATP6V0A1, GBA1, TMCO1, CD55, BMP4, IFT20, UBXN7, GTF2B, TESK1, ALAS2, SERTAD2, GABARAPL1, ZNF586, CASP7, AXIN1, FBXO7, HDGFL3, GAGE8, H2AC19, SCAMP4, RNF122, TSTD2, NAPG,
IKBKG, PI3, CSNK1G3, PSMC1, LSG1, ZNF14, DNASE1L3, SDCBP, MAD2L1BP, DNM1, MPPE1, FERRY3, IL3RA, CD48, TIPARP, BRMS1L, TTC1, B4GALNT1, PHTF1, SCPEP1, FEM1C, GPATCH8, C6orf89, GCC1, ABL1,
CDK7, ADGRG3, SLC4A1AP, SLC10A3, DNM2, DDX27, GPATCH3, RNF4, UFD1, FZD10, MAGEA4, BMAL1, DAZAP2, ZNF556, IL21R, YTHDC1, NIBAN1, CTSA, SH3GLB1, NME8, ZNF212, ZNF222, GCNT3, RTN4, TLK2,
STX4, RRAGC, HSPA1B, ELL2, PCDHGA9, PAGE1, SDC4, CBX6, GADD45B, SPSB1, PRKCQ, ATP6V1H, PSMD7, RPP38, CEP57, H2BC21, COTL1, HCCS, MAPRE1, RRAS2, ZC3H15, UBQLN2, PLSCR1, VAMP7, TBC1D10C,
CD2AP, ELL, STX5, TNFAIP8L2-SCNM1, SMAP1, TM9SF2, OFD1, HTATIP2, WIPF2, CHIT1, SMIM29, INPPL1, DCAF6, PLSCR3, IST1, CCDC91, LEMD3, RB1CC1, FURIN, TBC1D15, POLD4, MICALL1, FAM53C, ATP2C1, GMNN,
STX3, ZYX, FAM13B, SYF2, CCL3L3, DPP3, SOD1, BAK1, PSMB1, RXYLT1, PSMG2, UBE2Q1, PRKAA1, CDK9, MAFG, UBR2, ATP6V1E1, IGF2BP2, IL2RB, DEFA4, UGCG, KLRB1, ZMPSTE24, ACTL8, WNT11,
ASB6, LGALS8, BICRA, CHN1, PERP, ST6GALNAC4, CLTB, LRRC41, TFE3, CEBPB, FTH1, MYT1, TRAPPC3, JOSD1, ZNF394, CYLD, CDKL3, VPS26A, VOPP1, HSPH1, NSUN3, RABEP2, EHBP1L1, ABCD1, AKR1C1,
ZW10, COL17A1, YES1, EDN3, BPI, TSPAN3

Decreased expression (268):
PCCB COG2 IARS2 CD320 LSM6 TIMM9 PCBD1 INTS3 B4GAT1 SLC5A6 ST6GALNAC2 RPS4Y1 C2CD5 ISOC1 TOP2A FGFR4 NT5DC2 TLR4 NUP85 CNDP2 STK25 RPIA CDC20 LBR PLS1
MELK FIS1 AKR7A2 UBE3C CCNB1 HERPUD1 HEATR1 GET1 OXA1L PAFAH1B3 TRAP1 GLOD4 PSRC1 LRPAP1 STUB1 PYCR1 DPH2 STAMBP TCEAL4 CCNA2 ENOPH1 CCNB2 PXMP2 HADH HMGA2
AGL NISCH DECR1 MYBL2 HMGCS1 COG7 PGM1 TSPAN4 NNT MAPK13 MRPS7 PLCB3 ERBB2 CDK1 POLR2I AURKB NFKBIA TSEN2 SLC25A13 MRPL19 SCARB1 CEMIP2 TARBP1 MAP4K4 PKIG
MYLK MRPL58 CSK CDK4 PFAS PCNA STMN1 DMAC2L LRIG1 PSME2 DDB2 NFIL3 MRPS16 MCM3 UNG PLEKHJ1 DNAAF5 MRPS2 PECR PEG3 FBXL4 NIPSNAP1 ACOD1 HMGCR NENF
NDUFAF3 STAP2 PYGL BZW2 POLE2 KIF4A TCTN1 CHEK1 TLCD3A PDHB HEBP1 CPSF4 ZNF692 APEH RFC2 NCAPD2 ZNF318 TMED10 SLC27A5 NUP133 TSPAN6 MRPL23 RANGRF PSME1 DCK
IFRD2 NSMCE4A IGFBP7 TMEM97 KANSL1 ZDHHC6 TFDP1 DSG2 MRPL12 PREB CD99 ASGR1 MYO10 MCAT NUDT6 MSH6 RUVBL1 BUB1B ABHD11 GINS1 KIF15 CHMP4B DTYMK ITGAE EVL
NCAPG2 MMS19 SUMO4 RHOBTB1 PSMB10 ETFB WASHC4 EREG RBM15B GPS1 LSM2 ICAM2 MEGF8 B9D1 FOXM1 MTHFD1 ABCD3 TRIP13 PGAM4 CRTAP NDUFA3 PCYOX1 CZIB ERBB3 CENPE
NDUFA7 PAQR6 USP1 TFB1M UGGT2 PCID2 SUCLA2 CARS2 MAD2L1 CHEK2 E2F5 SOAT2 MANSC1 ARSJ ACTA2 ASGR2 NEK4 MYO5C POLD2 ESRP2 CGREF1 KIF11 CYP2J2 AMT GNG3
NUBPL DUS1L PSMG1 LCAT NEIL3 FARP1 TBC1D8B COA3 MRPL57 MYL9 AHCY RBFA DCXR PIGV CA9 ZNF83 MARCKSL1 ARL6IP4 NSDHL UQCRC1 FDFT1 DNMT1 IMPDH2 NTM HOXB9
SPG11 NAT9 RFC3 ALDH7A1 ACOX2 ARHGDIB AP1AR PCCA ADO RAP1GAP2 DPYSL2 MRTO4 PDF GNL3 PNKP ZWINT SERINC5 TPM1 BCS1L CKMT1A UFL1 TEAD1 ANKRD10 CENPA PGAP2
MRPL3 SLC37A4 ZFYVE21 CHMP6 PAXIP1 SYBU TMEM131L RNASE4 NIT1 NDC1 ANG RPH3A MYH10 SNRPA DHRS4 URB2 SLC6A1 QDPR
